Silenced gene: LRRN2
Species: Homo sapiens
Database: CM4AI KOLF21J CRISPRi Gene Perturbation Atlas, Harmonizome

Up-regulated genes (257):
ZGLP1, PTX3, GSDMA, HCN1, TTC29, CLCC1, OVCH1, LGSN, SMPX, CNTN6, LILRA4, RFTN2, IL1A, ERICH6B, ABCA4, ACY3, TRIM72, PRAP1, SMPDL3A, DNAH10, DUSP13B, MS4A15, ARHGAP24, SLC16A8, ANKRD65,
PTH2R, NGB, CDH15, GAS2L1, PMP2, CLCF1, ABCA1, WT1, BDNF, CCDC85A, ELAVL3, LPO, SMIM24, ACP3, DNAH2, CLNK, ADTRP, ULBP1, LCA5L, ANGPTL7, ECEL1, LTB, OTOS, OLIG1, PPP2R5C,
TNNI1, KCNS1, NOX3, AKAP6, C1orf105, GFAP, ITGBL1, ST3GAL1, NUTM2D, SP140L, NXPE1, CCL25, CDC14B, BIK, PTGS2, SIRPB1, MMADHC, RUFY4, ABHD8, IGFL3, NFIX, SMPD1, FAM153A, CCDC163, PHF24,
MEIOSIN, FAF1, AQP4, OXTR, MUCL1, CD6, BNIPL, FGF23, TLR7, PRODH, AGTR1, PKLR, LCP1, MC1R, CBX8, NLE1, TGM7, TMPRSS4, ACOX2, SLC22A24, ABTB1, ZFP28, LRRD1, SHISA3, SYNCRIP,
RANBP3L, UPK1A, TM4SF20, BAAT, CEP43, TMEM225B, TMEM45B, ROM1, C1QTNF12, EPS15, PON3, VSX1, FLI1, GYS2, KLK14, DNAH8, HIC1, MUC16, CCL5, RASA2, TMEM132D, FOXD1, CNTNAP3C, UPF1, CCDC152,
RASSF8, KLKB1, CIMAP1D, B4GALNT1, COBLL1, SAR1B, KCNA7, TIMP1, SERPINA10, TBX15, HTR1B, BAHCC1, CTSW, CTBS, ENDOV, PHYHIP, DTWD2, ZSWIM5, RP1, PDZD9, IL2RB, CCDC184, SCFD2, HPX, P2RY6,
NPSR1, TSSK6, EPOP, CA7, MAP9, ERFE, FMN1, CSPG4, KLHL35, NBPF20, RFX6, ABCB11, WFDC13, NIBAN2, CYSRT1, ARHGEF16, ASAH2, CALHM2, DYNC1I2, RASL10B, ADAM33, EIF3CL, SFTPB, NDUFS3, SLC22A31,
C16orf86, DEFB131B, RIMBP2, LOC122526780, ZNF534, CRYBB3, CXorf65, SEPTIN12, TMEM229A, DIRAS2, TMEM184A, GABRB2, ARF3, GPR139, NSG2, FOXL1, SAMSN1, RIN1, SAXO5, DOK7, DDX50, ERFL, PARVG, PIK3C2G, CPNE5,
TMEM88, FNBP4, POU4F1, CMPK2, LAMA1, NTRK1, MTERF3, TMPRSS5, BCO1, MANSC4, SEMA3E, KCNJ5, CCKBR, C8A, FIBIN, PCP4L1, LETM2, MUSTN1, MFSD6L, EDC3, SPMIP8, FRS3, KLRK1, ARMS2, CNGB1,
SERF1A, IFI16, ANGPT1, SPTB, ZNF804A, PLEC, ZNF382, FOXN4, SHOX2, SLC25A34, SLC12A2, SLC23A3, AMBP, ADGRD1, DRP2, ZNF593OS, RSBN1, CPSF4L, VCX3A, IFT70A, INSM1, C1QTNF9B, SLC36A2, MTRES1, BMP2,
CAPN11, PKHD1L1, SERPINB4, KCTD12, GPSM2, SHISA8, CASQ2
